# BRD-A12633378_Bicyclo[2.2.1]heptane-2-carboxylic acid (2,4,6-trimethyl-phenyl)-amide VU0448090-1_A549_6.0_h_10.0_um

Organism: Homo sapiens
Source: Harmonizome dataset LINCS L1000 CMAP Signatures of Differentially Expressed Genes for Small Molecules
Set type: small molecule perturbation
Association: gene-small molecule associations by differential expression of gene following small molecule perturbation
Measurement: gene expression by L1000 assay

Increased expression (50):
1060P11.3, ABCC4, ACKR3, ALB, BACE2, BEX4, BNIP3, BNIP3L, CCN1, CHRNA1, CKB, DEPP1, EDNRA, EXT1, FEZ1, FGFR2, GAGE3, GBP1, H1-2, HK2, HOXD1, IGHM, IGKV1-5, IGL, INSIG1,
ISG15, JCHAIN, LAP3, MBNL2, MBOAT7, NLRP2, NXN, P4HA1, PCDH7, PCK1, PGK1, PLOD2, RTN2, SCUBE2, SEL1L3, SHC1, SLC6A8, SOCS2, SST, TENT4A, THBS1, TNNT1, VEGFA, XIST, ZFPM2

Decreased expression (39):
KRT6B, TIMP3, ID2, BUB3, KRT16, HOXC6, SERPINB3, S100A11, H1-0, TACSTD2, ME1, SFRP1, CDH2, NETO2, TCN1, CHPT1, CCL18, ACSL5, PTX3, CRELD2, SPRR1B, SERPINB2, TARP, ORMDL2, CD24,
TM9SF3, CSTA, GPX3, TUBB2A, TRIOBP, PRF1, TGFBR2, CDKN2A, SPRR2B, ALCAM, PHLDA1, KRT7, CD36, ZDHHC6
